Liranaftate
Homo sapiens, Enrichr library LINCS L1000 Chem Pert Consensus Sigs

Set type: genes differentially expressed after treatment with a drug or compound
Resource: https://maayanlab.cloud/sigcom-lincs/#/Download

Up-regulated or higher (243):
RECQL, LTBP2, NAT1, COL8A1, TEFM, CNIH1, TSC22D3, EDN1, PRDX4, THBS1, NPR3, RUVBL1, TMEM50B, ADH5, ADK, INHBA, LEFTY1, POLR3K, SDHD, TXNDC9, HSPA8, RAB25, RAP2A, ID3, PEG10,
AIMP1, PTS, CD69, UPP1, PTGIS, RARRES2, PRELP, CNIH4, DSCC1, EIF4E2, DUSP6, AURKB, SUCLA2, EIF4EBP1, BTG3, GAPDH, CYP4B1, SIVA1, IL33R, TNNC1, PTPN13, LPL, ZBED2, SERPINA1, CD52,
NIP7, PXMP2, TRAPPC4, CAV1, SNRNP25, VWF, SERPINB1, TOX, GLS, ARSJ, EFEMP1, MRPL57, SDC2, CYCS, MYL12A, FLRT3, TMEM70, CCNC, COL4A3, LYZ, CCN1, NEBL, ID1, DACT1, HLA-DQB1,
CAV2, ESR1, GPRC5A, CEACAM6, SPTSSA, CTSC, MRPL33, MYL12B, ANXA4, DUSP11, MAL, TIMM8B, VSIG4, GNA15, CCNB1, POLR2L, RBP4, RMDN1, CAMK2N1, RPA3, DMAC2L, PAPSS2, SCEL, RDH14, LYPLA1,
DSTN, PUDP, VAMP5, AP1S1, NKX2-1, MTERF3, GINS2, CAPZA2, COX17, CEMIP, SLC39A8, UGP2, DNAJB9, DLC1, ELN, RPS5, GEMIN6, TSPAN13, CIAO2B, COPS4, PEX2, COX7A2, YME1L1, HIKESHI, SERPINE1,
TPM4, E2F2, DCTPP1, CDC42, NPTX2, NRCAM, PPP1R3C, LRRC15, PRDX2, GSTT1, ATP5F1C, COX6B1, ABCC3, ZNF423, MMP10, TFPI2, OAT, MRPL39, GPX3, GOT1, MFAP2, TMBIM1, PSMA6, ELOC, ACP5,
COMMD8, POLR2I, MAMLD1, FBXO11, FGG, CEACAM7, COA3, CCND2, TIMM9, GTPBP8, AIMP2, SRPX2, GOLT1B, MRPL13, S100P, CTSD, GUK1, SGCB, IFI30, TSPAN7, DSE, DLST, RFTN1, ICAM2, AOC1,
C7, RBM3, LSM1, NDUFB5, AMOTL2, ALPK3, PDCD10, SNRPG, ANKRD46, PLPBP, HTRA1, FGFBP1, SELENOW, ALG5, MPZL2, SKP1, CTSZ, COMP, STUB1, RBX1, BMP2, HIGD1A, NUP54, HLA-DPB1, CASP3,
RBPMS, DKK1, ODC1, GPX2, SUMO3, RGS3, EREG, MUC5B, TAGLN2, TMEM176B, SLC3A1, IFRD2, AREG, PNO1, TMEM176A, FZD5, C1QA, RSL24D1, SDC1, CGRRF1, HOPX, MRPL15, MCTS1, CCK, RPL26L1,
THBS2, ARPP19, SDC4, CA4, BGN, NPM3, TREM1, ADGRL2, ATP5MG, MALL, ITGAE, FXYD5, MYBL2, FOXG1, PLS3, LMCD1, FKBP14, MAFB

Down-regulated or lower (245):
ABCC4, ABL1, ACADVL, ACTG2, ACTN1, ADAM28, AGTR1, AHCYL1, AHNAK, ALCAM, AMACR, ANKRD11, APOD, APOL1, AQP3, ARAP2, ARG1, ASRGL1, ATP2B4, AZGP1, AZU1, BAZ1A, BAZ1B, BAZ2B, BBOX1,
BCAS1, BCHE, BPHL, BRD2, CAPN3, CASP10, CCNL2, CD36, CDC42EP4, CDK17, CDK19, CDK2AP1, CDK5RAP3, CEP350, CFB, CHD9, CHI3L1, CLCN3, CLEC2B, CLGN, CLU, COBL, COCH, COL4A5, COL6A2,
COL9A2, COLEC12, CPS1, CRISP3, CSAD, CTSG, DACH1, DCLK1, DENND5A, DNMBP, DRC9, DST, ECPAS, ELANE, ELOVL5, ELP1, EMP3, EXOC7, FADS2, FASN, FCER1G, FGF13, FNBP4, FRY, FYB1,
GALNT7, GATM, GLUD1, GNA11, GNAS, GOLGA8A, GOLGA8H, GPATCH8, GPRC5B, GRB7, GSDMB, GSN, HECA, HERC2, HLA-B, HMGCS1, IFI44L, IGHMBP2, IKZF1, IL17RA, IL6R, IRF9, KANK1, KDM3A, KDM3B,
KDM5D, KLF13, KLHDC10, KLHL21, KRT17, LEF1, LGR5, LIPG, LONP2, LPAR2, LRP4, LTBP3, LTF, LYST, MAD1L1, MAGEB2, MAGED2, MAN2A1, MAOB, MAP3K5, MAP7, MBOAT7, MBP, MFAP3L, MICAL1,
MLLT11, MLPH, MNDA, MS4A3, MSMB, MX1, MXI1, MYLK, MYO10, NCOA1, NEO1, NFIB, NOTCH2NLA, NPIPA1, NR3C1, NTRK2, NUSAP1, OAS3, OGA, P4HB, PARP8, PBXIP1, PDZK1IP1, PHIP, PHLPP1,
PIK3C2B, PILRB, PIP, PLEKHB1, PMP22, PNKP, PPOX, PPP3CA, PRAME, PRC1, PRG2, PRKACB, PRKCA, PRP4K, PRTN3, PTCH1, RAPGEF2, RARRES1, RBPJ, REC8, RELB, RERE, RET, RNASE2, RNASE3,
RNF167, ROGDI, RPS4Y1, RPS6KA5, RUNX3, SCD, SCGB1D2, SCGB2A2, SCUBE2, SECISBP2L, SEMA3C, SERPINB6, SETD5, SF3B2, SFRP1, SH3BP4, SHTN1, SLC22A5, SLC2A10, SLC38A2, SLC44A4, SMARCA2, SNRNP70, SOD2, SORD,
SOX9, SPON2, SPTBN1, ST3GAL6, STC1, STIP1, STK10, SUCO, SYNM, TAOK3, TAPBP, TARP, TBX3, TCERG1, TCF12, TCN1, TESMIN, TFF3, TGFBR3, THOC2, TLK2, TMEM45A, TNFAIP2, TNFRSF21, TNFSF10,
TOMM70, TP63, TPR, TPSAB1, TPSB2, TRPM4, TXNIP, UGT2B28, USP18, USP33, USP47, USP7, VCL, ZC3H11A, ZC3H12A, ZDHHC11, ZEB1, ZFC3H1, ZKSCAN1, ZNF586
